Organism: Homo sapiens
Source: Enrichr library LINCS L1000 Chem Pert Consensus Sigs
Set type: genes differentially expressed after treatment with a drug or compound
Resource: https://maayanlab.cloud/sigcom-lincs/#/Download

Up-regulated or higher (245):
MBNL1, PGAM1, CCN3, ADAMTS5, NR1H2, PRG2, PRPF4, CCNB1, METRN, SLC5A6, HBB, MAFF, IGFBP5, LGR5, VEGFC, NFATC3, LRIG1, TNFRSF11B, TTN, LGALS3BP, PGD, VCL, HLA-DOB, BTN3A2, CD38,
PELO, HBD, STAC, CYTL1, GALNT12, CD96, UBR4, DUSP5, PLIN2, ACLY, FTH1, SQLE, SLC2A5, DNAJA3, SH3BGRL, KIF5C, NES, GLUL, RBP1, EVL, IFITM1, TUBB6, XCL1, RELB, COL21A1,
GABRE, PSRC1, FRZB, GSDMB, ZIC1, CHFR, CFLAR, CXCL9, KCTD7, DLK1, PCNA, AMIGO2, EXT1, CD8A, MME, ADAM8, PDIA3, HNMT, DIRAS3, CD40, PRKCQ, DEFB1, CDA, BMI1, ARG1,
MPHOSPH8, KLF10, BMP2, NOP53, ZNF395, COLEC11, KIF20A, TFR2, DEFA4, CYP3A4, PLEKHM1, PCLAF, HSPB3, TSPAN8, GPER1, SLN, SNCA, ACOX2, CRIP2, NEFH, BPI, GBP2, S100P, FGF2, CCL5,
STAR, DAP, EHD1, FZD5, RGS3, RTN2, LTF, IDO1, PPBP, ERAP2, TMSB15A, HINT1, P2RY14, S100A7, PHLDA2, GNA13, TBC1D31, ROBO1, VKORC1, FOSL1, AMPD3, ADI1, COL14A1, TBL1X, ESR1,
ABCF1, MMP3, MRPS16, TNNT1, ALAS2, EGR2, KLHL41, MS4A1, CCNB1IP1, LIG1, TMOD1, ATF5, PLK2, ZEB1, CER1, CEACAM8, ADM, ZNF432, GBP1, IER3, SSBP2, CD200, VEGFA, ACTC1, CCL4,
SERPINB9, RRP12, PFKP, PHLDA1, FBP1, LDB3, MBOAT7, ALOX5, MAST2, PANK2, FBN2, PBXIP1, IL13RA2, DNAJB6, ADK, EEF1A2, ATF3, BASP1, FKBP10, PEG3, TXN, DMAC2L, MLH1, PROM1, TP53,
GALNT10, SOX11, WEE1, SEMA3C, KMO, ANK2, CTNNAL1, SEC61B, SAMSN1, COXFA4L2, SLCO4A1, TOX, TNNC2, RNF125, CEACAM1, RBPJ, CDH2, SLC7A5, EEIG1, CSTB, CLIC3, GNAI1, ASS1, COL3A1, SLC1A1,
CENPU, SCD, SLC35D2, ATP8A1, ACTA1, DNMT3B, EGLN3, HMGA2, AMDHD2, JMJD6, DAAM1, SMARCA4, GSE1, CST7, TREM1, CAST, SERPINE2, CD69, MARCKS, RAD23B, AKAP12, CYTIP, MREG, LSM5, DEPTOR,
CXCL12, BNIP3L, ANXA3, LDLR, TBX2, PIP5K1B, TMEM35A, LASP1, TNFRSF12A, DDAH2, ITM2C, NT5E, CKS2, PCSK6, PTCH1, ARL8B, RRAS2, CDCP1, TYMS, CDC42

Down-regulated or lower (248):
ABHD2, ACAD8, ACKR1, ACSL3, ADD3, ADH5, AEBP1, AHNAK2, ANKRD10, ANO1, APOD, AQP1, AQP3, ARHGAP4, ARHGDIB, AZGP1, BAD, BAMBI, BTG3, C3, CALR, CAMSAP2, CCL21, CD4, CD9,
CDK19, CDKN1B, CFD, CFI, CHEK1, CHERP, CHI3L1, CHN1, CLDN1, CLDN10, COMT, COTL1, CPE, CPM, CPVL, CRYAB, CSF1R, CST3, CSTA, CTBP2, CTSB, CTTN, CXADR, CXCL14, CXCL2,
CXCL5, CYBA, CYCS, DAB2, DCAF6, DDA1, DGKZ, DNAJC15, DNPH1, DPYSL2, DSP, DUSP3, EFNB2, EIF5A, EPHX1, FAIM, FAM107A, FCGBP, FGB, FGFR3, FGG, FKBP5, FLRT3, FMO2, FOLR1,
FOS, FOXC1, FXYD3, FZD1, G3BP1, GALNT11, GAS1, GDF15, GK, GNA11, GOLT1B, GPC1, GPNMB, GPR137B, GUCY1A1, HACD2, HCLS1, HES1, HLA-DQA1, HMGN3, HOPX, HOXA5, HOXC6, HSPA4, HTRA1,
ID1, ID3, IFI16, IFI27, IFNAR2, IFT27, IGHMBP2, IKZF1, IL1R1, IL32, IL7R, INHBA, IPO13, IRAK3, IRS2, ITGA6, KCNJ15, KCNJ16, KCTD12, KMT5B, KRAS, KRT15, KRT5, KRT7, KRT8,
KRT81, LCN2, LEF1, LMO3, LPL, MAGEA12, MAOA, MED13, MIA, MICAL2, MID1, MINK1, MLLT11, MMP7, MOK, MS4A6A, MSLN, MT1E, MT1X, MTF2, MTUS1, MXRA5, MYLK, NCK1, NEK9,
NNMT, NOSIP, NOTCH1, NPY1R, NRN1, OGT, PAFAH1B1, PCF11, PDGFRL, PDZD2, PEX11A, PIGR, PIR, PLS3, PNMA8A, PON2, POSTN, PPFIA1, PPP1R13B, PRR15L, PTGDS, PTPRC, PTPRE, PVALB, RAB15,
RAB21, RABEP2, RAP2A, RCAN1, RECQL, RNF128, RNF19B, RPS4Y1, RRS1, RUVBL1, RXYLT1, S100A2, SAMHD1, SCAF11, SCNN1A, SDC3, SDCBP, SEL1L3, SERPINF1, SFRP4, SGCE, SGK1, SIK1, SKAP2, SLC12A2,
SLC25A14, SLC26A2, SLC2A9, SLC43A3, SOCS2, SPINK1, SPON2, SPP1, SRGAP2, SRPX, ST3GAL5, STEAP1, STIMATE, STUB1, STXBP2, SYNM, TACSTD2, TARBP1, TBC1D4, TCF4, TCFL5, TECR, TFAM, TFDP1, TGFBI,
THBS2, TIAM1, TIMM22, TIPRL, TM4SF1, TMEM158, TMEM176B, TMEM260, TMEM267, TNFRSF1A, TOB1, TPI1, TRAPPC3, TRIM29, TSPAN13, UBE3C, UGT2B28, WT1, YBX3, ZBTB38, ZNF148, ZNF91, ZYX

Set: Darusentan
